Gene list: GSE41203 NonObeseDiab 2Wks Mm Chip Islets
Species: Homo sapiens
Database: Enrichr library Diabetes Perturbations GEO 2022
Study: GSE41203
Set type: genes differentially expressed in disease samples or models against controls
Resource: https://appyters.maayanlab.cloud/#/Gene_Expression_T2D_Signatures

Down-regulated or lower (191):
ACLY ACOT1 ACTG1 ADAMTS1 AMIGO3 ANGPTL2 ANKRD1 ANTXR2 AOC3 ARC ARHGAP36 ARMCX4 ATF3 BCL6 BEX2 BGN BHLHE40 BTG2 CAPS2 CCDC80 CCL3 CD93 CHD7 CIRBP CLDN18
CLDN6 CLK1 CNTFR COL3A1 COL4A1 CSF2RB CSRNP1 CXCL1 CXCL10 CXCL2 CYGB DACT1 DAPP1 DCN DDC DLK1 DNAJA1 DNAJB1 DNAJB4 DPT DUSP1 DUSP18 DUSP5 DUSP8 EBF1
ECM2 EGR1 EGR2 EID3 ELP4 EMP1 EPHA1 EPHB4 FAM163A FAP FBN1 FFAR2 FHDC1 FKBP10 FKBP1B FLNA FN1 FOS FOSB FOSL2 FSTL1 GADD45A GCGR GEM GJC1
GJC3 GRK5 HBEGF HCAR2 HIBADH HMCN1 HSPA1A HSPG2 IER2 IER3 IGF2 IGFBP4 IL6 IRF1 ITM2A JUN JUNB KCNIP1 KCNJ8 KLF10 KLF2 KLF4 KLF6 KRT17 KRT20
KRT23 KRT7 LRRTM2 LUM MAFF MAP2K6 MEST MFAP4 MIDN MMP14 MRAS MYH9 NAP1L3 NCCRP1 NEURL3 NEUROD1 NFKBIZ NID1 NPAS4 NR4A1 NR4A3 NREP NRK NUDT10 NYNRIN
OPN1SW PAK1 PCDH18 PDE4B PIEZO2 PIK3R3 PLA2G2D PLK2 PLOD2 PLXDC2 POLG2 POSTN PPP1R15A PRDM1 PRKAB2 PRRX1 PTN PTPRN RASD1 RASSF1 RCN3 REM2 RGS16 RGS4 RHOB
RHOV RND3 RTN4RL1 S1PR3 SERPINE2 SETD2 SLC38A1 SLC8A1 SLIT2 SOCS3 SPARC SPARCL1 SRF SRSF3 STRA6 STXBP4 TET1 TGIF1 THBS1 THBS2 TIFA TIPARP TNF TNFRSF12A TOP2A
TPPP3 TRIB1 TRPC7 TSC22D1 TSEN15 TSPAN15 TTC28 TUBA1A TUBB2A TUBB3 TUBB6 VCAN WNT5A ZFP36 ZFP36L1 ZYX
